LY-2584702 (tosylate salt)_SW1417
Homo sapiens, Harmonizome dataset Tahoe Therapeutics Tahoe 100M Perturbation Atlas

LY-2584702 (tosylate salt) perturbation in SW1417 cell line (Tahoe Therapeutics)

Set type: drug perturbation
Association: gene-drug perturbation associations by differential expression of gene following drug perturbation
Measurement: gene expression by RNA-seq

Increased expression (100):
FTL, RPS6, GAPDH, PABPC1, HSP90AA1, MAML2, TPT1, EHBP1, RPS13, SDK1, NFAT5, RPL32, SLC12A2, RPL7A, ZBTB20, MACC1, RPS3, EIF1, RPS25, RPL37A, LOC102724023, RPL31, RPL11, RPS19, RPL35A,
RPL12, RPLP0, PPDPF, NEBL, VCL, RPS8, RPL19, LDHA, GMDS, PGK1, PTPRK, RPS5, CADPS, EPCAM, RPS21, DLG1, RPL28, RPL37, RPS23, WWC1, IFITM3, AGAP1, FRMD5, RPLP2, B2M,
YWHAB, RPL13A, RPL10A, RPL36, EGR1, RPL15, MYO1E, RPL9, NCEH1, MAN1A1, CALM1, RPL8, RACK1, SRRM2, PSMA7, TTC3, RPL18, RPS17, NSUN6, MTDH, GSTP1, BCL2L1, SLC20A2, SMURF2, AKAP9,
KCNH8, STAT1, ZBTB38, TNFRSF21, SMAD2, HMGA1, INTS6, ASTN2, THOC2, RPLP1, NRP1, RPS12, DDX18, RPS14, SNTB1, SERPINE2, CTDSPL, CUX1, PMEPA1, RUNX1, RPS29, PARP14, ZNRF3, SON, RPL27A

Decreased expression (100):
UBC PTMA AHNAK GPRC5A KRT8 CTNNB1 HSPA5 KDM3A EZR HSP90AB1 TMSB10 YWHAZ CTNND1 OGA PPP1R15A RAD21 ARL6IP1 PCBP2 CANX RBM39 NPM1 IFRD1 EEF2 RPS27A HNRNPA2B1
EIF4A2 XPO1 NCKAP1 NAMPT HMGB2 MATR3 SQSTM1 TPX2 ELF3 RAB1A JUN HSP90B1 TPM3 ZNF292 TRA2A DSCAM RYBP ACTN4 TBL1XR1 POLR2A ACSL3 ZMYM2 PDIA4 PLEC RHEB
RBM33 TFG LMTK2 RTN4 APP FMR1 CTNNA1 DNAJC5 CALM2 DDX3X SLC20A1 NCOA3 H1-0 SEPTIN7 ZFAND3 TANC1 PUM2 ADAM17 B4GALT5 S100A6 USP3 MYH9 SPAG9 NPTN SDC4
TOP2B PDS5B CAPZA2 ANXA2 MYL6 RBM25 FXR1 FAR1 GARS1 FUS SPTBN1 ABHD12 PERP NEK7 ITGB1 ATAD2 SUPT5H TXNRD1 YWHAG AFDN ORC4 MYO6 SRPK2 LUC7L3 SERINC3
